BRD-K96354014_-666_A375_6.0_h_10.0_um
Homo sapiens, Harmonizome dataset LINCS L1000 CMAP Signatures of Differentially Expressed Genes for Small Molecules

Set type: small molecule perturbation
Association: gene-small molecule associations by differential expression of gene following small molecule perturbation
Measurement: gene expression by L1000 assay

Increased expression (10):
SLC7A11, DUSP4, WDR45, DDIT4, GDF15, IGFBP3, ASNS, NQO1, SHMT2, PCK2

Decreased expression (10):
1060P11.3, BCL6, ENC1, GJA1, HOPX, HPGD, JPT1, NUSAP1, PSMD2, TLR4
